Silenced gene: SH3BP1
Species: Homo sapiens
Database: CM4AI KOLF21J CRISPRi Gene Perturbation Atlas, Harmonizome

Up-regulated genes (244):
ABCA10, ACVRL1, ADAMTSL2, ANKRD1, ANKS4B, ANXA8, APLNR, AQP7, ARMCX2, ASCL5, ATOH1, B4GALNT3, BEND2, BLID, BMP3, C10orf53, C1QTNF9B, C8orf90, C9orf50, CABCOCO1, CACNG2, CAVIN2, CD6, CDH2, CDHR2,
CEBPE, CER1, CFB, CHRDL2, CMTM5, COA8, COQ2, CPNE6, CSF2, CSRP3, CST11, CTRC, CX3CR1, CXCL16, CXCL8, DAW1, DCTN6, DDX50, DEFB108B, DELE1, DEPDC4, DGCR6, DLG4, DUOX2, EFCAB3,
EMX2, ERMN, ETFDH, EXOC3L4, FABP12, FADS6, FAHD1, FAM217A, FATE1, FBXL8, FGL2, FPR1, GALNT3, GALNTL5, GALP, GDF10, GHRH, GLYATL3, GNGT2, GPR39, GPR84, GRIA2, H2BC12L, HCRTR1, HLA-DOB,
HORMAD1, HR, HRH2, HSPBP1, IL36G, ITIH2, KCNH4, KCNK15, KCTD11, KLRF1, KLRF2, KRT17, KRTAP8-1, LAMB3, LAPTM5, LARGE2, LGR6, LMBR1, LMNTD1, LRRC38, LRRTM1, LST1, LY6L, LY96, MAP3K7CL,
MATN1, MFAP5, MGAT4D, MNX1, MOV10L1, MS4A10, MS4A12, MS4A15, MS4A6A, MS4A7, MUC13, MUC5B, MYOZ2, NAPSA, NBPF12, NCR3, NEU4, NFAM1, NFX1, NIFK, NKX6-1, NLRP8, NOS1, NPBWR1, NR2F2,
NR5A1, NTRK3, NUP210, NXPE2, OR1C1, OR56A4, OR6B1, OSTN, OXGR1, P2RX3, P2RY11, PADI6, PAGE4, PATE2, PBOV1, PCDHGB4, PCDHGB5, PDGFC, PDIA2, PHF24, PIGS, PLCD1, PLEKHS1, PLSCR3, PML,
POLI, POU2AF1, POU3F2, PPP1R2B, PPP4R1, PRDM10, PRSS21, PSMA6, PTK2B, PTPN22, QDPR, RAD51B, RAET1E, RBMS3, RGPD4, RGS21, RIIAD1, RLN3, RND2, RNF151, RNF183, ROPN1B, RRAD, RSPH10B, RTN4RL1,
SCFD2, SCN2B, SEPTIN12, SERINC4, SFTPB, SIGLEC9, SLAMF7, SLC12A3, SLC27A5, SLC28A2, SLC66A3, SLC6A18, SLFN14, SMKR1, SMPX, SNORC, SOFU1, SOWAHB, SPACA5, SPATA25, SPATA31A6, SPATA31H1, SPATA4, SPATS2L, SPRR2A,
SRGAP2B, SRGN, ST18, ST6GALNAC5, STRN3, TAL2, TBC1D28, TBX15, TECTB, TEKT2, TEX46, TG, TGFB1I1, TGM4, THBS1, TIGIT, TIMM13, TMEM212, TMEM255A, TMEM40, TMEM54, TMEM59, TMEM72, TMPRSS4, TNFRSF17,
TRADD, TRIM38, TUBB6, TUBB8, U2SURP, UBXN10, UGT1A10, UGT2A1, UMODL1, UPF1, UTS2, VAX2, VN1R1, WDR7, WFIKKN2, WNT2, XRN1, ZBTB41, ZNF257
